LJP007 PC3 24H-NVP-TAE226-0.37
Homo sapiens, Enrichr library LINCS L1000 Chem Pert

Set type: genes differentially expressed after treatment with a drug or compound
Resource: https://clue.io/

Up-regulated or higher (49):
DNAJC12, S100A12, TSPAN13, S100A9, KRT19, ALDH1A3, HBB, SYT1, IGKV4-1, S100P, TFF1, TXNIP, UPK1B, PF4, BMP4, IGKV1-5, TPM4, MARCKS, MLLT11, ADAMTS1, SEL1L3, RAPGEF2, PPBP, MME, GABRP,
IGL, LMNA, KLK10, AKR1C3, JCHAIN, EAF2, VWF, AGR2, IGHD, IGHM, LCN2, RNASE1, PEX11A, XIST, PDZK1IP1, IGLJ3, CXCL8, TCN1, STEAP1, SUB1, SPINK1, KLK6, S100A8, GUSBP11

Down-regulated or lower (21):
- AQP3 (aquaporin 3 (Gill blood group))
- CD1E (CD1e molecule)
- CD302 (CD302 molecule)
- COL4A3 (collagen type IV alpha 3 chain)
- DDX3Y (DEAD-box helicase 3 Y-linked)
- DSP (desmoplakin)
- EIF1AY (eukaryotic translation initiation factor 1A Y-linked)
- ENPEP (glutamyl aminopeptidase)
- FXYD6 (FXYD domain containing ion transport regulator 6)
- GNAS (GNAS complex locus)
- KCNJ8 (potassium inwardly rectifying channel subfamily J member 8)
- KDM5D (lysine demethylase 5D)
- NFATC3 (nuclear factor of activated T cells 3)
- NR3C1 (nuclear receptor subfamily 3 group C member 1)
- PAPSS2 (3'-phosphoadenosine 5'-phosphosulfate synthase 2)
- PEG3 (paternally expressed 3)
- RPS4Y1 (ribosomal protein S4 Y-linked 1)
- SHB (SH2 domain containing adaptor protein B)
- SOBP (sine oculis binding protein homolog)
- SOX11 (SRY-box transcription factor 11)
- SPRED2 (sprouty related EVH1 domain containing 2)
